Set: CSK knockdown 96h HEPG2
Species: Homo sapiens
Database: Enrichr library L1000 Kinase and GPCR Perturbations
Set type: genes differentially expressed after knockdown, knockout, mutation or overexpression of the named gene
Resource: https://clue.io/

Up-regulated or higher (300):
PCDHA5 TGFBRAP1 LMO1 SCIN CCT8L2 AKAP3 ULK4 KRT35 VHL TBX2 PAK4 SLITRK3 KL PHF3 PCDHA3 NEURL1 VPS13B ALPP S1PR2 CALCR LOC100287483 CBR1 SMG6 NLGN3 PPFIA3
BCAN DOCK6 RYR1 TMA16 IGHMBP2 GGA1 DNAH9 HOXA4 CHRNB4 SIK2 DCAF11 HS3ST3B1 PRKN S1PR5 KCNK1 GDPD5 ZIC4 CRYBA4 HCAR3 OR2H2 GRAP TXK TIE1 GSG1 BEX1
MLNR PITX3 GNAT1 RGS3 CDX4 STK10 PLA2R1 ALX4 RXFP3 KCNV2 EYA3 S100A5 MSH3 TEF TBCD COL19A1 TLR2 FOXE3 OR2J2 ART3 LOC100505960 SELL H3-4 TLR4 PCDHGA11
IMPDH2 HCRTR1 CFAP68 DISC1 POU3F3 PLCB2 ETFB P2RX6 LOC1720 HOXD3 PEG10 DOK2 HCN4 BMAL2 SCN1B PTCH2 TRAPPC2L KCNA5 FN3K GRM4 FSTL4 OR10H1 DCAF10 IL12B SLC15A1
ADAM20 TP53I11 PPM1B DDX60 HAND2 C2CD3 NDUFB6 MGC13053 GPR4 ALOXE3 PCDHA2 FLT3 MMRN2 FAT2 GMFG SLC6A2 KLK14 DCAF15 B4GALNT1 DBF4B TNFRSF4 HMHB1 OR7A17 CRACDL GNB1L
GRTP1 FAM114A2 SCGB1D2 PSG11 IL23A ARHGEF6 NEUROG3 ASMT CACNA1B RDH8 TEX12 NRSN2 PCDHGC3 TRPC5 ACADVL RUNX2 SLC16A8 HIF1AN ATN1 CHRNA6 CZIB OR7A10 RGS12 NPRL3 NPFFR1
SLC9A5 IFNA6 FUT3 ABCG4 ST3GAL6 CYRIB RARB GPR63 NACA2 CRYBA2 SLC7A10 GPR50 LRRN2 FRAT2 ARHGAP28 RAP1A SULT1E1 CFAP74 FRAT1 GNB5 BPESC1 RFPL1 PSG1 TMEM94 ACE
FZD8 HYAL4 RAB30 INTS13 PBOV1 G3BP1 TRIM23 PRAMEF12 CFAP44 TBX10 HTN3 ADAM3A TNIP3 A2M RIPK1 ADGRG3 C19orf73 ZNF362 CDKN2D HAP1 FHL5 GNAI1 CHRNE CRHR1 FZD9
SCN11A MYCT1 FOXB1 TRIM46 KCNH4 ERP44 BRF1 MYO7B DNAH2 CRTC1 SLC16A7 DPF3 HNRNPA3P1 ZNF471 POU1F1 HUWE1 RLBP1 ULBP1 OR1F2P ARL4D KRT38 WWP2 BLTP1 RPA4 ZFTRAF1
NDUFA2 LOC729164 C22orf31 GPX5 TNFSF18 OMP DLST MAGIX CHRNB3 SUPT6H AGFG2 FANCA MRPL22 KLHL12 WDR37 C6orf15 SLC4A10 ARHGAP17 ADAMTSL2 CAPN9 TAF7L FKBP2 NAG18 TTYH1 RBMXL2
CPE NRIP2 DOT1L PCDHA6 H3C8 ST3GAL4 KNTC1 LGALS9 PCDH11X MTUS2 KCNJ14 ADGB KCNAB3 PAPOLB WNT3 ISOC1 SHH CACNA1I OPRL1 RPL7 ATP2B3 MMP15 NXF2 WNT1 CLPX
KMT2D POFUT2 OPN1SW TAF6L TBX1 OR7C1 TRIM25 CLDN11 CRY2 H2BC11 TRMT44 PPARA SCN2B LOC80054 MCM3AP TBXAS1 NEU2 DPF1 ACOX3 LPAR2 HTR1A HOXC8 CUZD1 RAPGEF3 ZFPL1

Down-regulated or lower (300):
AAK1, AAR2, AARS1, ABCA7, ABCD4, ACIN1, ACR, ADAMTS13, ADAMTS2, ADGRV1, ADRA1A, AGFG1, AHSA1, AKAP5, AKIRIN2-AS1, AKR1A1, ALG13, ALKBH1, ANGEL2, ANKEF1, ANKZF1, ANXA13, AP2S1, AP4E1, ARK2N,
ATG3, ATXN7L1, B4GALT3, BACH2, BCAP29, BCKDHB, BCL2L11, BCL9, BCORL1, BMP3, BMP8B, BRD3OS, C1orf35, C6orf47, CARS1, CBLB, CCR6, CDC14A, CDY1, CEP162, CFAP70, CHAT, CHML, CHRNB2, CHST11,
CLPP, CLTB, COIL, COX10, CRYBG2, CSK, CYLC1, CYP2A7P1, CYP2U1, DDX47, DELEC1, DENND6B, DHRS7, DHX32, DICER1, DLGAP2, DNPEP, DOCK5, DOP1A, DUS2, DUS4L, EDA2R, EEF1A1, EEF2KMT, EGLN1,
EIF5, ELAC2, ERAP2, F2RL3, FAABTP, FAM66D, FANCC, FASTKD2, FGF16, FMO1, FN1, FPR1, FTL, GAGE1, GCNT4, GFOD2, GLG1, GLRX3, GMEB2, GNAS, GOLGA2P5, GOLGA6A, GPN1, GPR143, GRIP1,
GRM8, GSTCD, GTPBP10, H2BC13, H2BC15, H4C1, HDHD3, HERC3, HHLA2, HLA-DRB6, HNF1B, HOXC6, HSD17B14, HSPH1, IFT25, IL1RN, INPP5B, IRF4, ITGB1, JAK3, JMJD4, KCNC2, KCNK10, KDM4A, KDM4C,
KIF1C, KIR3DX1, KRT18, LAP3, LGALS1, LILRB3, LMTK2, LOC100506469, LOC100507164, LOC389906, MACROH2A2, MAGEC3, MAL, MAP2K2, MAP3K20, MARS1, MBL2, MECP2, MED20, MIR600HG, MIR622, MKRN7P, MMP24, MRPS11, MRPS18C,
MTMR14, MTMR4, MTMR8, MUS81, MUTYH, MYO19, N4BP2L2-IT2, NAT2, NDUFA9, NHEJ1, NKIRAS2, NOL4, NRXN2, NSMCE4A, NT5DC2, NUDT13, NUP37, OAZ3, OR2B6, PADI1, PAGE1, PART1, PCBD1, PCDHB11, PCNA,
PDCD6, PFN1, PHC3, PIN4, PIWIL1, PKD2L2, PLA2G3, PLAC4, PLSCR3, PMS2P1, POLB, POLG, POLR1E, POMGNT1, POMT1, PPEF2, PPIA, PPIAL4A, PPP1R11, PPP6R3, PRDM5, PRELID3A, PURG, RABIF, RAD51D,
RAP1B, RBM26, RBM34, REXO4, RMDN3, RNF32, RPL13A, RPL19, RPL21, RPL5, RPLP0, RPS3A, RPS6KA6, RRP8, RTEL1, SBNO1, SDF2L1, SEL1L, SEMG2, SERGEF, SETBP1, SF3B1, SGTA, SIRT5, SLC1A1,
SLC22A6, SLC25A14, SLC25A6, SLC35F6, SLC38A12, SLC38A2, SLC39A9, SLC6A13, SLCO1A2, SMARCAL1, SMNDC1, SNRPB2, SNTB2, SOS2, SP3P, SPACA1, SPAG7, SPRY2, SQSTM1, SRPK2, SRSF10, ST20, STAMBPL1, STEEP1, STK16,
STK25, STXBP5L, SUMO1, SUPT20H, SZRD1, TAFAZZIN, TAS2R14, TBC1D22A, TDRD3, TFEB, TGM4, TIAL1, TNFRSF21, TOR1A, TRBV10-2, TRIB3, TRIM29, TSSK1B, TTC21B, TTLL5, TUBA1B, TUBB1, TYMS, TYW1, TYW2,
UBE3A, UNC13A, UNC5C, URM1, USP19, VAMP5, VCX2, VPS26C, VSTM4, WDR59, WSCD2, YY1, ZBTB14, ZC3H13, ZFYVE26, ZNF133, ZNF142, ZNF174, ZNF202, ZNF3, ZNF442, ZNF778, ZPR1P1, ZSWIM1, ZSWIM8
